Gene set: LJP005 MCF7 24H-TG-101348-3.33
Species: Homo sapiens
Database: Enrichr library LINCS L1000 Chem Pert
Set type: genes differentially expressed after treatment with a drug or compound
Resource: https://clue.io/

Up-regulated or higher (33):
AKR1A1, ALDOC, BEX1, BEX3, BNIP3L, CES1, CIB1, DPP8, ENO2, FUCA1, GLRX, H1-2, H2AC6, H2BC21, H2BC5, HLA-DQA1, INPP1, KLHL24, LIMCH1, NOSIP, PEG10, RBKS, REEP1, RFX5, RPL31,
SAT1, SCGB1A1, SELENOP, SRRM2, ST6GAL1, STXBP1, TNFRSF21, UBXN4

Down-regulated or lower (64):
ANXA2, PPARG, MCM2, SLC4A4, MCM6, KRT14, NBL1, TLR4, ZEB2, CST7, JADE2, COL1A2, MUC1, RANBP1, SEMA3C, CCND1, TARP, DMD, TYMS, CEP55, RAD51AP1, NFE2, IFITM3, PTGER4, RRM2,
GBP1, PLA2G2A, INPP4B, FKBP14, SFN, PLAGL1, MCM7, DTL, CDC45, KRT19, CENPU, ATAD2, MCM10, UBE2C, DCN, CAPN1, COL1A1, RAD51, ALDH1A3, PTGER2, CDC25A, MCM5, P3H2, EGFR, COL6A2,
MSMB, POSTN, IGL, CXCL11, GINS1, FEN1, CCNA2, LUM, GZMB, ADRB2, COL5A1, PPIF, TSPAN4, GINS2
